Gene set: GPR139 knockdown 96h HT29
Species: Homo sapiens
Database: Enrichr library L1000 Kinase and GPCR Perturbations
Set type: genes differentially expressed after knockdown, knockout, mutation or overexpression of the named gene
Resource: https://clue.io/

Up-regulated or higher (300):
CPPED1, PLXND1, CSH1, DNM1, R3HCC1L, HFE, SCARB1, GPR107, FN3K, VARS1, RNF121, INTS7, DUX4L8, CHRNA6, RIN1, INHBA, SLC5A12, ACSL6, JPH2, HARS1, IBA57, C11orf24, BARX2, MCCC1, ABHD18,
RGS14, EXOSC2, VSX1, HLA-A, LMX1B, UPF1, SPP2, ZBTB22, CYP2C18, ZZEF1, CACNA1B, ZFPL1, GNL2, RBM4, TUBA8, SHMT1, APC2, PLEKHA2, GAD2, RBM34, GATB, YJU2B, CIC, RPS20, EEF1AKMT2,
PDE6A, RNASEH2B, ABCB9, RECQL, ZIC4, NPIPB3, CCDC88C, ESPN, ELOA, INPP5D, BCL2, RPL23A, YJU2, LEPROT, RANBP10, PIGR, GABRR2, KLHL25, SMOX, TWNK, BORCS6, MTMR14, MRPS12, CCNK, CSHL1,
MRPL17, SIPA1, MYO1C, SLC38A12, CNDP2, B2M, TREX2, MTUS1, FGF8, CYB5R2, XPA, SHH, DLL3, DLGAP2, STXBP2, RPS6KB2, NKX2-8, RBMS3, RPLP1, CCDC57, NPPA, IL12RB2, KLHL11, SEC31A, FBL,
AIRE, DRD2, CYB561, PMEPA1, OPRL1, ECE1, RIF1, H3-4, DLST, OSBP, IRX5, SEC14L4, STC2, PCDHGA1, DHX58, ENTPD7, NFS1, LAMC2, TCL6, CCDC85B, MIIP, MRC2, HMGB3P1, NDUFA10, PRDM11,
PDE6G, INPP5A, FOXH1, MRE11, CDK7, ZXDB, GJC2, MOG, CADM4, CCDC69, GP6, ATP13A2, SLC38A7, ARL6IP4, SIRT3, SPMAP2, SRRD, PPY2P, DAPP1, YIPF2, APOL5, CCDC92, JAM3, KRT19P2, GH2,
KCNG2, MRTFA, EML3, EIF3H, MPP1, TP63, NOTCH1, RELB, WNT1, FICD, LPAL2, NPAS1, SERINC1, C2CD2, ENTPD2, XCR1, COX6A1, AIP, DTNB, NECTIN1, HOXA7, MUC7, IL17RC, WDR4, PCDHGA3,
ETV2, PRKAR1A, DKFZP434A062, EPHA3, TNK1, HCG9, FSHB, MPG, SLC35F2, FKBP14, RNASEH2A, HDAC11, FSCN2, MAGEA5P, RFX1, COPZ2, RASGRP2, GPX1, SPEF1, ETV4, ANP32CP, DUSP8, TPP2, TOMM20, HSPA9,
BORCS8, PSMC4, CBR4, CCT7, RPS28, EDEM2, PPIL6, DDX3X, TRAF2, MROH7, COPS7B, FAM182B, L2HGDH, EIF4A1, TENM4, IRGC, NMT1, AHDC1, SPPL2B, LENEP, MCTP2, LOC100131532, DNASE1, CRYBB2P1, IKZF4,
KDM4A, BAIAP2, PRKCSH, CYB561D2, VGLL4, SFI1, DBP, PPP1R2C, GRK4, ABCC5, DPH2, STARD3, H2BC11, TPT1, MYO3A, ENTPD4, MAFG, WDR74, EMC9, DNAAF8, SYN1, RTN4, OPA3, GNB5, AP2M1,
FARSA, CDHR1, CCIN, ATXN2, RLBP1, LTBP4, ADRB2, WNT3, NUP88, ETV3, CTNNA3, CFAP410, OPRD1, ELOVL5, ST20, LOC79999, BAHCC1, HNF1A, CCR7, DDX42, POMT2, FOXD2, KMT2D, TNFRSF4, RPL13P5,
XPNPEP1, EVX1, HDC, MCOLN1, GGA2, HIVEP2, TSKU, HSPBAP1, FGF22, TAS2R7, XBP1, ZBTB7A, VIP, CSH2, NPHS1, DDX27, LRRC20, POMGNT1, XPNPEP3, LPCAT3, USE1, KRT81, ADAM17, P4HA2, TPCN1

Down-regulated or lower (300):
GREB1, CHD9, PLAAT1, UNC93A, GART, MYO5A, ATP2C1, TRAPPC4, GAP43, UBA5, MTOR, IQCK, MBD2, HEXA-AS1, RFXAP, PSMC2, TSPAN2, TOX4, ARB2A, ELF3, LCOR, FLRT3, CAAP1, KIR2DL2, MIS12,
DNAH2, CUL5, TPK1, NSD2, RFC2, RRH, PSMD4, HSF2, REG1A, NCAPH, ZNF343, MYH6, GOLGA6A, REEP5, H1-10, CRYAA, ZNF112, ADAM5, CYP1A2, KLHL26, NUP50, SPTLC3, TTC33, VDAC3, HIGD1B,
PCDH11X, PANK2, UBR4, ENOPH1, SRPRA, HERC1, COL4A3, POGZ, NHERF4, PRO2012, GYPE, TSBP1, TASP1, KRABD4, ADPRM, TDRD1, IPPK, RPS4X, CYLC1, CHST10, DUS4L, COL6A3, ADGRF5, DHFR, UMOD,
BMP2K, LSM1, APPBP2, PCDHB11, CEP162, WNT8B, ASF1A, KRTAP9-9, DKFZP434C153, PRP4K, USP39, TLE1, SETD4, PTP4A2, PRIM2, RPS6KC1, ZNF157, TRMT9B, OTULINL, PPM1D, JCAD, KRTAP4-7, BRWD1, ZNF225, SLC35B1,
VPS50, SRD5A2, CASQ1, SLCO2A1, HYDIN, AFF2, KCNJ1, CSNK1G1, NHLRC2, DOCK5, KLHDC10, MAPT, RPRD1A, KCNK15, FLT4, RALBP1, GNAS, TINF2, AP4E1, TMED2, CHMP4A, COQ10B, NTNG1, PKN2, GEMIN8,
IFT57, WDR19, KIR2DS1, OR1D2, MRS2, ZCCHC2, CCDC71, RXYLT1, CYP2A13, QRICH1, NCK1, KIR2DS2, FSCN3, CD44, RPL7A, UMPS, SH3BP2, PHLPP2, TBKBP1, RELN, CEBPZ, MSH4, ADNP, RPS18, CSTPP1,
TMEM267, LOC100506162, HIF3A, RB1, ZNF639, MAGEB4, NAALADL1, DPYD, PTGDR, RAD21L1, PSMD5, WDR33, ITGB1, SSR1, ABCD2, HECA, DRC3, RNF24, KIF21B, R3HCC1, MAP7D3, ITGB1BP1, DCT, PRPS1L1, RNF187,
NLGN1, KIR3DX1, FBXO9, SLC9A6, UBQLN3, RPS27, RBM47, CUL3, NPAP1, IQCH, TWF1, HTR3A, POU2F3, OR2B2, PALB2, DIAPH2-AS1, THRAP3, YEATS4, SENP5, TMPO, DIAPH3, TTC12, VPS45, RALA, PAH,
ROBO4, ELK4, USP34, RPL30, PPP2R5A, FER1L4, CRISP1, TRIM28, CEP41, GINS3, GALNT11, CD93, GABRA3, LATS1, RBL1, NRP1, PMS2P1, PREX2, NDUFAF5, SIK2, H2AJ, TMEM50A, CDC6, CENPN, BPNT1,
GEMIN4, NAG18, RNF8, RRP1B, KIR2DL5A, FIRRM, USPL1, TGM4, CDC37L1, HAX1, CCDC82, ARC, LOC100131298, SETD2, SMIM2, FOSL1, PCDHGB6, MMP25, CFAP74, MADCAM1, MANF, BAZ2B, CUZD1, TIA1, UBTF,
CDC45, SLC24A1, KRT83, STAB1, DELEC1, IGHA1, NEK2, VPS13D, GLP2R, CDC42, WWC2, CD248, METTL25B, SPATA6L, H3C7, LOC100130331, FOXG1, SYCP1, LRP4, THAP10, AZGP1P1, RABEP1, SLC2A4, TBC1D9B, PAX6,
SLCO2B1, DMD, KRT36, CDKAL1, HIRIP3, SH3GL3, RBM12B-AS1, CPA4, PAFAH1B1, FARS2, JAK3, DNAJC8, GLO1, HDAC3, JADE2, SPIN1, ZFP37, CARM1, NT5DC2, REG1CP, RBM12, HSPA8, MCF2, SRD5A3, FASTKD2
